Gene list: AF-33-HJ54_0.01uM
Species: Homo sapiens
Database: Harmonizome dataset NIBR DRUG-seq U2OS MoA Box Gene Expression Profiles
Description: Dose=0.01uM, 7-chloro-N-cyclohexyl-1-(2-morpholinoethyl)-4-oxo-1,4-dihydroquinoline-3-carboxamide, CNR2 agonist targeting CNR2 (Novartis, 16086891)
Link: https://pubchem.ncbi.nlm.nih.gov/compound/16086891
Set type: drug perturbation
Association: gene-drug perturbation associations by differential expression of gene following drug perturbation
Measurement: gene expression by RNA-seq

Increased expression (10):
RPL30, RPL35, TMEM258, UBC, C12orf57, LGALS1, EIF3K, LSM7, RPS9, RPS19
